Organism: Homo sapiens
Source: Enrichr library LINCS L1000 Chem Pert
Set type: genes differentially expressed after treatment with a drug or compound
Resource: https://clue.io/

Up-regulated or higher (25):
- AAK1 (AP2 associated kinase 1)
- ADGRB1 (adhesion G protein-coupled receptor B1)
- AKAP13 (A-kinase anchoring protein 13)
- ANK2 (ankyrin 2)
- APEH (acylaminoacyl-peptide hydrolase)
- CASKIN2 (CASK interacting protein 2)
- CD53 (CD53 molecule)
- CD55 (CD55 molecule (Cromer blood group))
- CDC14A (cell division cycle 14A)
- CENPN (centromere protein N)
- CEP97 (centrosomal protein 97)
- CLN3 (CLN3 lysosomal/endosomal transmembrane protein, battenin)
- CLOCK (clock circadian regulator)
- COX7A2 (cytochrome c oxidase subunit 7A2)
- DCAF7 (DDB1 and CUL4 associated factor 7)
- ESR1 (estrogen receptor 1)
- GCAT (glycine C-acetyltransferase)
- HMBS (hydroxymethylbilane synthase)
- KLHL27 (kelch like family member 27)
- L1CAM (L1 cell adhesion molecule)
- PTK2B (protein tyrosine kinase 2 beta)
- SPATA6 (spermatogenesis associated 6)
- ZWINT (ZW10 interacting kinetochore protein)
- ZXDB (zinc finger X-linked duplicated B)
- ZXDC (ZXD family zinc finger C)

Down-regulated or lower (17):
- ALDH18A1 (aldehyde dehydrogenase 18 family member A1)
- BMAL1 (basic helix-loop-helix ARNT like 1)
- C3 (complement C3)
- CA12 (carbonic anhydrase 12)
- CDK10 (cyclin dependent kinase 10)
- COMT (catechol-O-methyltransferase)
- CTSS (cathepsin S)
- CYP51A1 (cytochrome P450 family 51 subfamily A member 1)
- DCC (DCC netrin 1 receptor)
- DPT (dermatopontin)
- FZR1 (fizzy and cell division cycle 20 related 1)
- IFT81 (intraflagellar transport 81)
- ITGB4 (integrin subunit beta 4)
- MYO10 (myosin X)
- NAXD (NAD(P)HX dehydratase)
- SOX11 (SRY-box transcription factor 11)
- TP53BP2 (tumor protein p53 binding protein 2)

Gene set: CPC006 VCAP 6H-nf-kb activation inhibitor ii, jsh-23-6.0
